Dynlrb1 Dynein Transport Survival GSE131455 1
Mus musculus, Enrichr library RNAseq Automatic GEO Signatures Mouse

Study: GSE131455
Set type: genes differentially expressed between conditions of a GEO RNA-seq study

Up-regulated or higher (250):
Ism1, Ldb2, Rhbdd3, Pop4, Rmdn3, Bbs9, Rad17, Gpx7, Msantd3, Crip2, Psmd14, Mical1, Gm5620, Sc5d, Ada, Ralbp1, Hs3st3b1, Gm12161, Osmr, Lgals7, Hsd17b12, Gm525, Sdf2, Taf8, Cept1,
Htra1, Lias, Rsl1d1, Zfp426, Snx2, Rnf125, Crcp, Hint1, Rps4l, Trappc6b, Prps1l3, Rab28, Nsfl1c, Zfp958, Ctdsp2-ps, Dlst, Snu13, Sft2d1, Sgip1, Cimap3, Lyrm4, Ankra2, Tmem68, Fer, Ift122,
Zfp146, Idh1, Slc2a4, Eef1akmt2, Celf6, Gm29216, Actl6a, Med6, Srp19, Gm11581, Cct3, Plac8, Dcstamp, Spag7, Hmox2, Pcyt2, Rtkn, Casp1, Stat6, Ap3s1, Dolpp1, Arpc3, Erg28, Slc15a2, Cript,
Kiz, Gm10476, Tmem233, Cysltr2, Mapkapk5, Ezr, Gpalpp1, Cdkn1b, Gnai3, Barx2, Snip1, Setdb2, Zfp472, Kcnip4, Ube2w, Zfp105, Adissp, Abi1, Morf4l2, Cox7a2l, Nbl1, Qtrt2, Psip1, E2f2, Snx10,
Cbln1, Noct, Llph, Albfm1, Meig1, Tomt, Smarce1, Med8, Fads1, Gnb2, Ywhaq, Actn3, Txn1, Cystm1, Tmem45b, Mal2, Dpy30, Asl, Zfp389, Cd24a, Ddx50, Eif3l, Sec11a, Pax8, Klhl2,
Nt5el, Wdr4, Pdcd5-ps, Trappc13, Gm9522, Gm28661, Tceal9, Snx4, Grpel2, Rhebl1, Tram1, Arhgap12, Zfp850, Timm9, Dusp26, Eef1a1, Slc35a5, Lamtor5, Xrcc1, BC003331, Gabarap, Sumo1, Dhcr7, Gm17334, Brdt,
Eif1a, Mrps17, Thop1, Pagr1b, Adh7, mt-Co1, Tmem167b, Hexa, Bpnt1, GM20499, Pebp1, Tmem50a, Stk33, Otulin, Rab9b, Macroh2a1, Glipr2, Mcrs1, Cnih4, Gsr, Zng1, Mctp2, Tmx3, Ing1, Ngdn,
Idi1-ps1, Eif3d, Acbd4, Pxmp2, Pmp22, 4921524J17Rik, Dkkl1, 1110059G10Rik, Gm3086, Fam177a, Acsl5, Wdr48, Dyrk4, Clns1a, Rbm18, Nyap1, Mb21d2, Gtf2h1, Gm28503, Txnl1, Syt5, Psma7, Bmi1, Ralgps2, Eif4e3, Atp6v0e,
Gm14494, Snca, Rab2b, Trpv1, Lpcat3, Gm28437, Acly, Gcat, Kcne5, Zfand6, Rabep1, Neurog3, Gm5886, Cd82, Trim23, H3f3a, Ten1, Eif3m, Setd3, Klk8, Spcs1, Mpst, Mcfd2, Rpl10a, Sae1,
Fetub, Rpl10-ps3, En2, Anxa5, Jmjd8, Tmem62, Gm10923, Nsg2, Zfp949, Taf9b, Dnajc3, Serpinb6a, Trpc6, Crls1, Exosc4, Zfp120, Gm4735, Rad23a, Tkt, Rps20, Gm9726, Hc, Pgrmc1, H2bc22

Down-regulated or lower (250):
Pygo1, Kcnk3, Gm42672, Edc3, Arhgef6, Nek6, Arhgap42, Gm7452, Espn, Lypd8l, Vma21, Spaca6, Zdhhc19, Nova1, Eng, Il34, Col4a2, Plcb4, mt-Co2, Xlr3b, Gm12734, Znf41-ps, Enah, Npff, Zfp991,
Clmn, Mmp19, Itgb3, Bcl9l, Frmd4a, Slc6a17, Gm7899, Tmem39b, Gm29036, Leap2, Gria3, Klhl32, Cntnap5b, Iqsec1, Lman1l, A530016L24Rik, Neto1, Ttc28, Agbl5, Dydc2, Ppargc1a, Apln, Mdfic, Pias2, BC024978,
Nhsl1, Prdm10, Gm7694, Nfatc1, Fam193b, Rreb1, Zbed6, Astn2, Itpr3, Gabrb1, Cttnbp2, Ltbp3, Dipk1a, Gdnf, Ufsp1, Greb1l, Mettl17, Ripor3, Fam98b, Kcnq3, Rell1, Spata46, Cemip, Nemp2, Matk,
Sypl1, Pacs1, Erlec1, Kif19a, Cap2, Tmem178, Parp10, Nrcam, Pald1, Gm19114, Otulinl, Adgrg2, Pde4a, Pde4d, Satb2, Adam10, Filip1l, Hoxb9, Prrt1, 1700056E22Rik, Il18bp, Tcf7l1, Actn4, Rtl1, Cspp1,
Spop, Lmtk3, Gm32102, Hspb6, Cfap276, Gm15429, Tram2, Lrch2, Bicra, Msi1, Tnfrsf4, Stard9, Bmpr1b, Aqp10-ps, Ctdnep1, Gjc1, Slc16a6, Ermp1, Cit, Gm5898, Cic, Tm4sf4, Gm15542, Rps19-ps3, Prpf39,
Tmem275, Dennd1a, Zmiz1, Lrmda, Dzip1, Gm3500, Sik3, Peg10, Mael, Map2, Ulk4, Gm8234, Plcxd1, Ripply1, Krt10, Arhgef26, Tert, Lrrc1, Reln, Plppr5, Pbx1, Rab11fip4, Ace, Stpg3, Ryr3,
AC152063.15, Myo10, Gm13547, Fndc10, Erdr1x, Pgr, Prr12, Naaladl1, Agrn, Ifi204, Pon3, Dmpk, Cxcl11, Grid2, Shisa8, Pcdhga1, Gm14403, Plekhg5, Gm13199, 1810018F18Rik, Adamts7, Farp2, Palld, Frey1, Cavin4,
Nrp2, Srcap, Creb3l2, Leng8, Scrt1, Lpin3, Dock1, Ksr1, Psma8, Fbxl21, Rgs9, Tcf7, Hspg2, Sec63, Snhg11, Cdk6, Phactr2, Gm42642, Gm13689, Tubgcp6, Mmp23, Gm6293, Srgap3, Col18a1, Dpysl4,
Celsr1, Gm20517, Dag1, Chst1, Nos1ap, Nav2, Mtss2, Rbm4b, Igf2bp2, Gm10600, Pcdhb11, Fmnl3, Rasgrf2, Ceacam16, Ttc36, Diaph2, Csmd2, Ccl21f, Spocd1, Kcnq2, Rrbp1, Hmgn5, Kmt2b, Cobll1, Ppp2r2a,
Ddx51, Bcl9, Samd4, Coro6, Rhobtb1, Lman2l, Gm12346, Fbn2, Setbp1, Siglec1, Celsr2, Dlc1, Cdan1, Lama3, Sfxn3, Mdga1, Cyp1b1, Cnbd2, Sarm1, Tead1, Sh3pxd2b, Dynlrb1, Rpl7a-ps9, Gm12276, Prnd
